Gene set: GSE84759 Ldb1-KO Mm BetaCells
Species: Homo sapiens
Database: Enrichr library Diabetes Perturbations GEO 2022
Study: GSE84759
Set type: genes differentially expressed in disease samples or models against controls
Resource: https://appyters.maayanlab.cloud/#/Gene_Expression_T2D_Signatures

Up-regulated or higher (214):
CHP2, TNFRSF9, LINGO1, CELSR1, SPOCK2, GDF15, ITK, LRRC55, SLC1A4, KRTAP13-1, GAS2, CRHR1, SLC35F4, SH3BP1, CPM, CYTIP, CDA, MTHFD2, NEFH, FUT1, SLC4A7, COX6A2, SLC30A8, PLK3, SLITRK6,
TMEM215, CHAC1, TMEM151B, P2RY6, ESYT1, SNTG2, GPC6, TNFRSF1A, KCNJ12, SLC5A1, UST, NPNT, NUPR1, GABRA4, PHGDH, GALR1, RNF180, TMEM229B, KCNH5, ARHGAP28, SLC25A33, WNT5B, LRRN2, PHACTR1, SYT10,
SLC26A11, KCNK13, OAF, ESR1, SLC2A2, SCNN1B, LACTBL1, MXRA7, CASQ2, FFAR3, LONRF3, PAPSS2, SLC6A19, TFPI2, CITED1, ADORA2B, TCF24, TRPM5, COL6A3, SFRP5, SCRT1, MYH11, EEPD1, MATN2, HCN4,
SACK1G, TGFBI, UNKL, CORO2A, IKZF3, CSMD2, SYTL4, HSPA12A, GAD1, OSBPL10, ENPEP, NNAT, CD79A, ST8SIA1, ANTXR1, ANGPTL7, PDX1, LGALS12, G6PC2, MLPH, DAPL1, MYO3A, GNAI1, TMEM151A, KCNAB3,
CLEC12B, MAFA, TNFRSF21, PYCR1, KCTD8, GFRA3, HADH, TRIB3, MCOLN3, SGCA, ADRA2A, BACE2, OVOL2, ALDH1L2, MGST1, CIMAP2, RAB43, ST8SIA5, COL5A2, FAM163A, TEX26, CSF1, TRPC4, ANKRD22, LTBP2,
LGI1, CAMK1D, SCNN1G, CDX4, FKBP1B, KRT80, GPR26, SLC2A6, PTPRU, SLC6A9, CNNM1, TMEM207, FBXO40, CDH22, BOK, PRKD1, ADORA1, DPYS, SMCO4, NEBL, GALNT9, CAMKK1, ATF5, KCNF1, KLKB1,
VWA5B1, KCNJ5, HPSE, ITGA2, TLE3, UCN3, PCSK9, UNC5B, ACVR1C, ADAM32, CNR1, MAOB, FMO1, RUNX1, ITGAD, CCDC190, FAM89B, RIMS3, SLC17A4, DLGAP3, C3, EMID1, PPP1R1A, GLP1R, PSAT1,
JAG2, LMCD1, LMO1, WDR86, TRPV6, DOK7, TUBB3, PDZRN4, AOX1, SHISA2, UBASH3B, GPR45, NRCAM, THBD, MEGF10, TH, ERICH6, PDYN, SLC14A2, SRBD1, ZDHHC2, ATP2A2, ITPKB, PLCZ1, SACK1D,
INPP4B, LRP4, GRK5, ANGPTL8, COL4A6, LINGO3, NGFR, OPN3, ID4, FAM151A, ZC3H3, NPR1, PRSS53, NKAIN1

Down-regulated or lower (213):
A1CF, ABCC9, ABCG2, ACE2, ACTN2, ADGB, ADGRE5, ADGRG2, ADGRG6, ADGRL2, AGT, AK9, AKAP3, AMBP, ANKRD6, ANXA10, APOA1, APOA2, ARC, ARL4D, ART5, ASIC2, AVPR1B, BACH2, BAMBI,
BMP2, CACNG4, CALCRL, CAMK4, CAP2, CARTPT, CAV2, CCDC152, CCDC74A, CD55, CDCA7L, CDH9, CEP72, CFAP263, CFAP73, CFB, CFI, CFTR, CHGB, CIDEA, CLDN2, CLEC2D, CNGB3, COL14A1, COL19A1,
COL8A2, CORIN, CRHBP, CTSH, CTXN2, DDIT4L, DGKB, DMD, DNAH11, DNAJB1, DRC1, DTNA, ECM2, EEF1A2, EMP1, ENKUR, ERBB4, ERICH5, ESPNL, ETV1, FABP5, FAM13A, FAM217A, FEV, FGF1,
FGL2, FHL2, FOLR1, FREM2, FRMPD4, FSTL5, GAST, GBP2, GC, GCG, GDF3, GGH, GK, GPM6A, GPX3, GRHL1, GRIA2, GRM4, HAP1, HCRTR2, HPGD, HSPA1A, HSPA1B, HSPB1, ICAM2,
ISM1, ITGB6, ITIH5, KCNA4, KCNC2, KCNH6, KCNJ2, KCNJ3, KCNT2, KIRREL2, KLF2, KLF4, KLF6, KLHL13, KLHL38, LAMA5, LCK, LRRC23, LRRK2, LRRTM4, MAML2, MAPK4, MBL2, MBOAT1, MCTP2,
MEP1A, MMACHC, MRO, MYOCD, MYOF, NCAM2, NEUROG3, NLGN1, NRIP3, NTN4, NUP62CL, OLFML2B, OPN1SW, PCDH8, PCDH9, PCDHB5, PDE1A, PDGFD, PDK4, PIGR, PITPNM2, PLEKHB1, PLET1, PLOD2, PLXDC2,
PMP22, PNOC, PPARA, PPARGC1A, PROS1, PRRT1, PRSS23, PTER, PYROXD2, RASGEF1B, RASL10B, RHOU, RND3, ROS1, RSPH4A, S100Z, SCN3A, SCN3B, SCUBE2, SELENBP1, SEMA4G, SERPINA7, SERPINE1, SERPING1, SH3BGRL2,
SLC15A2, SLC22A2, SLC26A2, SLC37A2, SLC6A17, SMARCA1, SOD3, SOX6, SPP1, SPRY1, SRPK3, SUCNR1, SULT1B1, TFPI, THBS1, THBS3, TIAM1, TM4SF20, TMEM252, TMEM37, TOP1MT, TPH1, TPPP, TRIM5, TSPAN1,
TTC12, TTR, TTYH1, TUBB2B, UGT1A1, UGT1A9, UPP1, VAV3, VCAN, VEGFC, VSTM2A, VWDE, WWC1
